Organism: Homo sapiens
Source: Harmonizome dataset LINCS L1000 CMAP Signatures of Differentially Expressed Genes for Small Molecules
Set type: small molecule perturbation
Association: gene-small molecule associations by differential expression of gene following small molecule perturbation
Measurement: gene expression by L1000 assay

Increased expression (48):
- PALLD (palladin, cytoskeletal associated protein)
- STAB1 (stabilin 1)
- PYCARD (PYD and CARD domain containing)
- TSPAN4 (tetraspanin 4)
- WDTC1 (WD and tetratricopeptide repeats 1)
- FHL1 (four and a half LIM domains 1)
- CD9 (CD9 molecule)
- ADIRF (adipogenesis regulatory factor)
- CDKN1A (cyclin dependent kinase inhibitor 1A)
- SDC4 (syndecan 4)
- LRRC17 (leucine rich repeat containing 17)
- GAS7 (growth arrest specific 7)
- PPP1R3C (protein phosphatase 1 regulatory subunit 3C)
- FCGBP (Fc gamma binding protein)
- CDKN2A (cyclin dependent kinase inhibitor 2A)
- CCL2 (C-C motif chemokine ligand 2)
- PLCB3 (phospholipase C beta 3)
- BIRC3 (baculoviral IAP repeat containing 3)
- ASPN (asporin)
- DEFB1 (defensin beta 1)
- PSMB8 (proteasome 20S subunit beta 8)
- SPINK1 (serine peptidase inhibitor Kazal type 1)
- HSPB8 (heat shock protein family B (small) member 8)
- MT1X (metallothionein 1X)
- ATP1B1 (ATPase Na+/K+ transporting subunit beta 1)
- MYBL2 (MYB proto-oncogene like 2)
- KLF4 (KLF transcription factor 4)
- INPP1 (inositol polyphosphate-1-phosphatase)
- NFIB (nuclear factor I B)
- BRCA1 (BRCA1 DNA repair associated)
- ATF3 (activating transcription factor 3)
- RELB (RELB proto-oncogene, NF-kB subunit)
- CLEC3B (C-type lectin domain family 3 member B)
- IL17RB (interleukin 17 receptor B)
- CXADR (CXADR cell adhesion molecule)
- COL14A1 (collagen type XIV alpha 1 chain)
- LIG1 (DNA ligase 1)
- CLU (clusterin)
- GLA (galactosidase alpha)
- JAG1 (jagged canonical Notch ligand 1)
- WEE1 (WEE1 G2 checkpoint kinase)
- TNFSF10 (TNF superfamily member 10)
- DTL (denticleless E3 ubiquitin protein ligase adapter)
- 1060P11.3
- HES1 (hes family bHLH transcription factor 1)
- DDB2 (damage specific DNA binding protein 2)
- RPS6KA1 (ribosomal protein S6 kinase A1)
- MAFB (MAF bZIP transcription factor B)

Decreased expression (29):
CENPE, S100A7, MAP3K5, DHCR7, KIF20A, CDC20, H2BC12L, MAP7, S100A8, CCNA2, CUX1, PRC1, H2BC7, PRKAR2B, RHOBTB3, ACSL1, LYZ, KIF14, MTA1, MAGEA3, ASPM, G0S2, H2AC6, LOXL1, CHI3L1,
MYC, SCD, DLGAP5, H2BC12

Gene set: BRD-K93034159_2-chloro-2-deoxyadenosine_VCAP_24.0_h_10.0_um
